Gene set: RAPGEF3
Species: Homo sapiens
Database: Harmonizome dataset CM4AI KOLF21J CRISPRi Gene Perturbation Atlas
Description: Rap guanine nucleotide exchange factor (GEF) 3.  (NCBI Entrez Gene Database, 10411)
Set type: gene perturbation
Association: gene-gene perturbation associations by differential expression of gene A following perturbation of gene B
Measurement: gene expression by RNA-seq

Increased expression (222):
NT5C1B, SLC9C2, MST1R, KLK4, TNIP3, HTR4, SLC2A7, APOL6, KLHL41, CKM, VWA7, RGPD1, PLB1, SLC46A3, PTPN22, FADS6, HNF4A, CLEC14A, RXFP2, NOTCH4, CH25H, C1GALT1C1L, F2, CRYBB3, AKR1B15,
NKAPL, ZNF467, TOMM20L, SLC26A9, PCDHB1, RAX, AWAT1, HTR5A, BTK, UGT1A6, CASP4, GRP, SLC39A12, BMP5, PRDM12, BHMT2, OXT, SPINK14, CLDN2, GJB1, RPL3L, GIMAP4, MYOM2, GPR26, RSPO3,
ASB12, CDKN2B, PCDHGB3, KLLN, MYBPHL, COXFA4L3, ELFN2, HAO1, PLN, FRG2C, MYZAP, TMPRSS6, IFIT1B, RDH8, SULT1B1, LOC107986837, DNAAF8, FAM90A11, TBC1D3I, CIMAP1D, SMIM45, DEFB131B, TMEM273, ELOA2, BNIP5,
ZNF705D, OR7D2, TMIE, PCDHA2, ISM2, CPNE6, MS4A6E, SRPX2, XPNPEP2, ZNF780A, ZSWIM2, IL31RA, SCRT2, KL, GPR85, GPR83, C7, TSPO2, CCR9, PRR18, KCNT1, SELPLG, RPEL1, MZB1, LMOD3,
EMP1, NDNF, OLFML1, SLC7A9, KLF1, CPSF4L, SPATA31A1, GRK1, KRTAP20-3, RNF112, SHOX2, FNDC8, FBXO39, CIDEA, GPR50, SCGB1A1, PRR23A, IL11, TEKT3, OR52N4, TRIML1, CASQ2, GPR152, FOXF2, RGS4,
SOSTDC1, ITGAM, PRSS33, SIGLEC16, CHRNA1, PRPH, KLK11, P2RX1, P2RX2, HRCT1, PPP1R14C, OR1B1, CCNO, GH2, RNASE9, TPH1, PITX3, NLRP4, COL22A1, CIB4, ASCL1, GPRC5D, OR6J1, ABCA6, GAD2,
TMEM132C, PIK3C2G, PPEF2, POTEC, SPACA5, FGF18, CD79B, ZNF746, PLK2, ANKRD36B, MAP1LC3B, ERMP1, CHCHD1, PIM2, HCN3, ADRM1, CACNB4, SEC11A, GABBR2, POLDIP2, ATF6B, ZNF547, S100A5, KIAA2012, INAVA,
SLC52A3, PTPRA, ANKRD61, FARSA, PPAN, HARS1, CEBPE, RNF227, MYO5A, DBNL, IWS1, NEBL, NOTCH2NLB, CD99L2, RTL8C, SLC39A6, ANKFY1, PCDHB2, SET, TMEM147, RASSF2, CARMIL3, DIP2A, FAM162A, PXDN,
DYDC2, UQCRH, TRMT61B, ALG1L2, CSPG5, ZBTB1, SPHK1, CFAP157, BHLHE40, SLC6A8, SLC13A3, CTHRC1, DPY19L2, RFX8, PAMR1, SEC22C, RGS10, ZNF843, MED10, RPS6KB1, RPP25, CTC1

Decreased expression (111):
ASPG, LRRTM1, POU2F3, CCAR2, GABRE, CMKLR1, NPIPB7, ACTA2, TMEM213, SCT, FASTKD5, CIMAP2, XRCC1, BHMT, C11orf52, SLC36A4, ADAM29, ATP1B1, MOGAT3, VN1R1, ACSS1, CXCL1, IL17D, XKRX, ITIH6,
SERTM1, BTBD19, SAMD15, DOK7, ABRA, NLRP5, CD8B, KLHL10, MMP3, AMBP, IL21R, KCNV1, MIEN1, HCLS1, STARD6, CABCOCO1, CATIP, TBX22, SCNN1B, BMP8A, GPRASP3, SLC15A5, AKR7L, CXCR5, ZYX,
OPN1SW, RAB3IL1, HMGA1, KCNAB2, LSM14B, WDR35, UBE2E2, MAN1C1, PDGFA, ECHDC3, SLC14A1, POM121L2, SCYL1, REST, DHCR24, SLC2A11, BNIPL, NTF4, TTLL9, FKBP6, MUSK, PRSS27, MCTS1, ATP6V1G2, IRAG1,
USP47, ZNF404, FCRL5, SAP130, SKAP2, ENKUR, DRC4, URGCP, TAC4, OVOL2, SLC71A1, DNAJA2, TMEM134, CDAN1, PIAS3, LRRC66, SPMIP11, TPPP, FXYD7, IL2RB, NAT1, CYP2B6, CALCOCO2, PGCKA1, GREM2,
AKR1C1, VEGFD, TTYH2, SUFU, DESI2, CTSK, EIF3H, PER3, PPP2R2C, SEC14L1, STARD3
